JFD02227
Homo sapiens, Enrichr library LINCS L1000 Chem Pert Consensus Sigs

Set type: genes differentially expressed after treatment with a drug or compound
Resource: https://maayanlab.cloud/sigcom-lincs/#/Download

Up-regulated or higher (248):
ACTG2, RGS12, TGFA, MYCBP, CX3CL1, ERLIN2, LITAF, FERMT1, PAH, RBM38, CLTB, INAVA, TBL1XR1, XYLT1, RAMP3, LBR, ABCG1, HNRNPAB, ASCC2, GTSE1, CPT1A, GALNT14, SH3BP1, TM9SF3, FAM107A,
MT1X, IGF1R, NTS, AHNAK2, COG7, KRT14, GPX3, TSPAN7, SOD3, GPX2, OLFM1, SPATA20, MSMB, IPO13, CALML3, NOTCH1, DLGAP5, ALDH1A1, MMP10, AKR1C1, PTHLH, RARRES1, PLK1, ALDH3A1, KRT20,
ALPL, ZC3HAV1, HSD17B2, MICALL1, CDCA8, A2M, TSPAN3, CANT1, AKR1C2, GPSM2, TERF1, SELENOP, CORO1A, PDZD8, DEFB1, FKBP9, MUC2, SDC1, SCAND1, DNASE1L3, HPRT1, GGH, LAGE3, RUVBL2, SPC25,
ATP2A3, ZNF551, MAT2A, MCAM, ITGB4, CPNE1, RBP1, GCLC, NFATC3, ST6GAL1, TPSB2, AKR7A2, SORL1, KLK6, KRT17, CP, MUC5AC, GAREM1, XK, NEIL3, BCL11A, PTN, ASXL2, TFPT, KL,
ARL6IP1, BCAP31, ACTA2, KRT5, FGFR3, CYFIP2, DUS1L, RNF128, CXCL14, TMEM176A, NOTCH3, PRTN3, IFI16, DNPH1, PSCA, TBC1D31, CHRDL1, GCLM, RAP2A, VRK1, EIF1AY, HMGB3, LYZ, MBP, CYP3A5,
KANK2, CXCL1, HSD11B2, SLC4A4, DCAF7, TMEM176B, IKZF1, SCGB1A1, ID4, HPCAL1, PTPRN2, HMMR, IFI27, AKR1B10, ACP5, SLC23A2, DHRS11, MXRA7, KLK11, NR2F6, SNX7, G3BP1, STOM, EFNB2, AQP3,
S100A2, AKR1C3, TPSAB1, HAUS7, MAST4, CCND2, B4GALT5, AOC1, TNFRSF1A, FCGBP, RPIA, CBR3, SLC14A1, SOWAHC, LBH, FRZB, PRKX, COXFA4L2, VOPP1, FXYD3, NOP16, DCUN1D1, JAG1, SERPINB3, NDC80,
NDRG1, KRT15, DIPK1A, BPGM, STC1, SCNN1A, COL4A6, KRT23, CEBPA, ZSCAN18, SCNN1B, AKR1B1, ABHD2, GSTT1, STAB1, SEMA3F, TRIM29, TMT1A, SMYD2, TSPAN1, ADIRF, AGPAT5, USP7, SELE, GPRC5C,
TM7SF3, JUP, MSH6, SIVA1, BUB1, NUP85, CLCA2, FECH, DDX39A, IDH2, TCF15, DYNLRB1, UCHL1, PFN2, HMGCS2, VDAC3, JCHAIN, OPN3, ARHGDIB, RAPGEF5, KLHL21, MZB1, KIF14, GPER1, ASCL1,
LGALS3BP, PLVAP, FXYD2, PGF, CTSC, CXCL3, ZNF124, NUP62, GSTA1, DCXR, IGLL1, IRAK1, KRT81, IL1R1, DPEP1, FABP1, SLC26A2, AGTR1, HOMER1, NRXN2, TECR, TM4SF1, CYP4B1

Down-regulated or lower (245):
MYL6B, CD58, ASPN, LAP3, HLX, NCF2, FILIP1L, CYBB, FAP, SRP72, LOX, TNFSF9, CD36, MS4A1, CD9, AHNAK, VCAN, MS4A6A, LUM, DSTN, TJP1, FBXO28, CLEC11A, CNIH1, FPGS,
ATF3, RAD23B, GNS, CCR2, FRY, HERPUD1, MID1IP1, TAGLN2, RAB32, PSAT1, DNAJB6, ADAM12, MS4A3, RNH1, FOS, EEF2, CCNG2, GPR88, MSLN, ECM2, CD200, GNAS, JUND, NRGN, AIDA,
FBN1, PRAME, ITGBL1, CADM1, DCN, CXCL13, FHL1, HSPBAP1, TICAM1, SMYD3, EGR3, CD86, TYMP, SLN, NOTCH2, CD52, LRRC15, RTN2, MOSPD2, RNF11, SELENOT, TLR4, HBP1, PEA15, EMP1,
SCGB1D2, SULF1, KCNJ2, EVI2A, PSAP, RELB, SGK1, HMG20B, NOX4, CDC42, CLC, MKNK1, EIF3M, F13A1, CAPN2, TNNC1, SCD5, RIPK2, PDAP1, ELOVL5, SLC2A3, PSMD6, ARPP19, KLF4, CD99,
PDE4DIP, TNC, MPDZ, CXCL9, SLC7A7, TNFSF4, KCTD12, IARS2, RBM7, FASTKD5, EMP3, ANOS1, HMOX1, SELL, SSX1, SPINK2, DNAJC7, LYST, BCAT1, HK3, SLC7A11, MS4A4A, CITED2, DMXL2, ATXN1,
DDIT4, CILP, FBP1, PRKAR2B, IL6ST, HPSE, LIMCH1, CCNI, PTPRM, PDP1, SHTN1, COL10A1, PLIN1, SAMD4A, OAZ1, FTH1, ZNF302, TMC5, ENAH, BCL6, PLAAT3, TNFRSF11B, CHAC1, RHOB, MYOZ2,
TPD52L1, CDC34, ZNF277, ASNS, ATP2B1, ZNF281, PPP1R9A, CXCL11, ARL6IP5, ITGAM, TNIK, ATP5MG, SAMHD1, PTX3, GALNT7, CLDND1, GFPT2, EGFL6, RAMP1, CLIC4, ANXA5, AIM2, VCL, CAST, FCGR2A,
SCP2, PMP22, LGALS2, GPC1, DNAJB9, DENND5A, FADS3, PPA1, NLRP2, HOXB6, LMO4, MCUB, PCLAF, ANO3, ACTN2, SCD, LCP1, COL11A1, R3HDM4, KCTD20, ABCA8, CDCP1, ZW10, NDFIP1, F12,
C5AR1, FBXL5, ZBTB18, MAFB, PLS3, COLEC12, S100A12, GPC4, RSL24D1, THBS2, CRAT, NEK7, PDIA3, CXCL10, HACD1, CEMIP, SFRP4, PHLDA2, HOXB2, DEPTOR, ITGB3, CHMP5, SC5D, DAPK1, SERP1,
S100A10, CD55, NNMT, NOD2, GPR37, NVL, ADIPOQ, GPX4, SYT17, BCL2A1, MEX3D, MYO6, AP1S2, DNAJC10, HOXB7, EEF1A2, HOXC6, NUPR1, ADPRM, GULP1
